# SBF2-AS1 experiment 191

Organism: Homo sapiens
Source: LncRNA2Target, expression changes after lncRNA knockdown or overexpression

Genes that go up (681):
ABCA2, ABCA3, ABCC5, ABHD2, ABLIM3, ABTB2, ACBD3, ACER2, ACP2, ACSL4, ACTG1, ACTN1, ADAMTS7, ADAMTS9, ADAP2, ADCY9, ADIRF, ADORA2A, AFAP1L1, AGAP1, AHDC1, AKAP13, ALDH1A3, ALDOC, ALOX5,
ALOXE3, AMPD3, ANGPTL4, ANKRD24, ANKRD33B, ANPEP, ANTXR2, APOL1, APOL2, APP, APRG1, ARHGAP10, ARHGAP26, ARHGEF17, ARL1, ARL8A, ARRB1, ASB1, ASB12, ATP2A3, ATP2B4, ATP6AP1, ATP6V0A1, ATP6V1D, ATP8A2,
ATP8B2, AXL, AZU1, B2M, B3GNT4, BACH1, BAHCC1, BAHD1, BAIAP2, BAIAP3, BATF2, BCL10, BCORL1, BEX2, BICD2, BLOC1S2, BMERB1, BPGM, BRD9, BTK, BTN3A1, C11orf68, C11orf86, C1RL, C1S,
C3, C6orf120, CA12, CA7, CA9, CABLES2, CANT1, CAPN10, CAPN14, CAPN2, CBFA2T2, CC2D1A, CCBE1, CCDC166, CCDC30, CCDC57, CCN5, CCNO, CCNYL2, CD68, CDA, CDCP1, CDH24, CDH4, CDR2,
CEP170, CEP170P1, CEP250, CERS4, CERS5, CFB, CHI3L1, CHPF, CHPF2, CHSY1, CIB1, CLDN12, CLK1, CLMP, CLP1, CMTM2, CNDP1, CNDP2, CNNM4, CNP, CNR2, CNTNAP1, COL7A1, COPA, CORO1B,
COTL1, CPAMD8, CPNE5, CPPED1, CR2, CREB3L3, CRELD1, CRIM1, CRMP1, CRTC2, CSRNP1, CST2, CTRC, CTSA, CTSB, CTSD, CTSW, CTTN, CUL7, CX3CL1, CYP26B1, CYTH1, DBN1, DDR1, DDX60,
DDX60L, DENND3, DGKD, DHRS1, DIDO1, DIRAS1, DKK3, DNAH17, DNAJC14, DNASE1, DNMBP, DNTTIP1, DOCK3, DOCK5, DOCK6, DRAM1, DUSP1, DUSP5, EBI3, ECHDC3, EEF1A2, EEF2, EFNB1, EFR3B, EGFR,
EGR4, EHD1, EIF4EBP2, ELOVL1, EME2, EML2, EMP1, EMX1, ENO2, ENTPD3, EPAS1, EPHB2, ERAP2, ETS1, ETS2, EVI5L, EXD3, EXT1, F3, FA2H, FADS3, FAM169BP, FAM219B, FAM90A1, FBN1,
FBXL2, FHIP2B, FHOD3, FLII, FLJ30679, FLNB, FNBP1, FNDC7, FOSB, FOSL1, FOSL2, FOXL2, FOXO1, FRAS1, FRMD6, FRMPD2, GAA, GAB2, GABRA3, GAK, GALNT18, GBF1, GBP3, GET4, GFPT2,
GGTLC2, GIGYF1, GIPC2, GIPR, GLI4, GLIPR1, GLIS2, GM2A, GNG8, GNPTG, GOLGA2, GPRC5A, GPSM1, GRB10, GREB1, GRID1, GRIK1-AS2, GRINA, GRPEL2, GSN, GXYLT1, H2BC9, HAS3, HCAR2, HCN2,
HEATR5B, HEBP1, HECTD4, HELZ2, HERC2, HERC5, HILPDA, HLA-A, HLA-B, HLA-C, HMGA1, HMGXB3, HMOX1, HPS1, HS6ST3, HSD17B14, HSF1, HSH2D, HSPA1A, HSPA1B, HSPA2, HSPG2, HTR3B, HYDIN, HYOU1,
ICAM1, IFFO2, IFI16, IFI27L1, IFI27L2, IFI35, IFI44, IFI44L, IFI6, IFIH1, IFIT1, IFIT2, IFIT3, IGDCC3, IGDCC4, IGF2R, IGFBP1, IGFBP3, IL1B, IL36B, IL6, IL7, IMP3, INSIG1, IRAK2,
IRF5, IRF7, ISG15, ITGA3, ITGA5, ITGB3, ITPR3, KATNIP, KCNC3, KCNE1, KCNJ11, KCNMA1, KCNQ1OT1, KCTD11, KDELR1, KIAA1217, KIF1A, KIF3C, KLF14, KLF2, KLF7, KLHL17, KLHL36, KMT2C, KRABD3,
KRTAP5-6, L1CAM, LAMB3, LAMC2, LATS2, LENG8, LGALS17A, LGALS3BP, LGI4, LINC00622, LINC00658, LINC00707, LINC00880, LIPA, LIPH, LMNA, LNPEP, LOC101060399, LOC101930115, LOC102723475, LOC102725138, LOC339166, LOX, LOXL2, LPCAT1,
LPIN3, LRP1, LRRC8A, LRWD1, LUCAT1, LY6G5B, M6PR, MAGEC3, MAML2, MAP3K8, MAPK8IP3, MARCHF9, MARVELD1, MAX, MEAK7, MEG3, MEGF8, MEIS3, METRNL, MEX3B, MFSD2B, MGAT5, MIB2, MICAL1, MICAL2,
MIR149, MIR3185, MIR330, MIR3972, MIR4671, MKNK2, MLKL, MMP7, MOGS, MOSMO, MT1X, MTMR3, MUC1, MUC3A, MX1, MXI1, NABP1, NADK, NAPA, NARF, NAV1, NDRG1, NDST2, NEDD4, NEFH,
NEK8, NID1, NID2, NIPAL4, NLGN2, NLRC5, NOD2, NOP10, NPC1, NPTXR, NRBP2, NT5E, NUCB1, NYX, OAS1, OAS3, OASL, OBSCN, OGFR-AS1, OPN3, OPRD1, OR51B5, OTUD5, P4HA1, P4HA2,
PADI2, PADI3, PALM2AKAP2, PAM, PAQR6, PARP12, PARP14, PARP9, PCDH17, PDCD7, PDE9A, PDLIM2, PDXP, PDZRN3, PELI3, PFKFB3, PFKP, PGAP4, PGK1, PGPEP1L, PHF1, PHRF1, PI15, PIAS4, PIK3AP1,
PIKFYVE, PKD1L2, PKD2L2, PLAT, PLAU, PLD2, PLD6, PLEKHJ1, PLGLB2, PLIN2, PLXDC1, PLXNA3, PLXNB2, PML, PNPLA6, PNPLA7, PNPT1, PODXL, POLR2F, PPARA, PPL, PPP1R3B, PRICKLE3, PRKAG2, PRKCG,
PRKD2, PSMG3-AS1, PTAFR, PTGES3L-AARSD1, PTOV1-AS1, PTPN3, PTPRA, PTPRF, PTPRN2, PXDN, RAB3A, RAB5B, RAB6B, RAI14, RAI2, RALGDS, RASSF2, RBBP6, RBCK1, RBFOX2, RBM15B, RBPJL, RECK, RFX8, RHBDL1,
RHOF, RIGI, RIMS3, RND3, RNF19B, RNMT, RPS6KA1, RRAGA, RRBP1, RSU1, RTN2, SAA1, SAMD4B, SAMD9, SAMHD1, SATB1, SBF1, SCARB1, SCARF2, SCT, SDC4, SEC14L4, SEC24D, SECISBP2L, SEMA4B,
SERPINE1, SERPINE2, SERPINE3, SF3A2, SFRP1, SFXN3, SGSH, SHFL, SHISA5, SIDT2, SIGIRR, SIRPB2, SIRT7, SLC16A2, SLC16A3, SLC16A6, SLC17A5, SLC25A37, SLC26A6, SLC2A1, SLC2A3, SLC35E2A, SLC35F3, SLC66A1, SLC6A11,
SLC6A12, SLC9A3, SLCO4A1, SLIT3, SMAD3, SMG6, SND1, SNORA13, SNORD114-3, SNORD92, SNX29, SNX33, SNX9, SOCS3, SOHLH2, SP100, SP110, SPATA2L, SPATA31H1, SPHK1, SPOCD1, SPRED3, SPTAN1, SQSTM1, SRRM3,
SSR1, ST3GAL1, STAT2, STC1, STEAP3, STING1, STK36, STOM, STXBP1, STYK1, SULF2, SURF4, SUSD2, SWAP70, SYNGR1, SYVN1, SZT2, TAGAP, TAL2, TANC2, TAP1, TARS3, TBC1D17, TBC1D9B, TCEAL3,
TCEAL6, TCF3, TECPR1, TEKT3, TERF2, TFPI2, TGFBI, TGM2, TIMP2, TMC6, TMCC2, TMEM158, TMEM175, TMEM239, TMEM45B, TMEM95, TMUB2, TNFAIP1, TNFRSF10B, TNFRSF10D, TNFSF12, TNIP1, TNNT2, TNRC6A, TNS1,
TNXB, TPM1, TPRG1L, TPST2, TRAF7, TRAM2, TRANK1, TRIM14, TRIM21, TRIM22, TRIM25, TRIM40, TSC2, TSPAN18, TTC16, TTC3, TUSC2, UAP1L1, UBE2L6, UBE2O, UCN, UCP3, UGCG, UNC80, UPB1,
VASH1, VEGFA, VHL, VPS9D1, VSX2, VWA3A, WBP2, WIPF1, WIPF3, WNT7B, WSCD1, XAGE3, XPC, XPO6, ZBED4, ZBP1, ZBTB16, ZBTB5, ZDHHC18, ZDHHC9, ZFHX2, ZFYVE1, ZMYND8, ZNF337, ZNF544,
ZNF574, ZNF587, ZNF655, ZNF749, ZNF879, ZNFX1

Genes that go down (516):
TBX18, AATF, CENPV, SRD5A2, KIF23, KIF11, NUCLEOLIN, XRCC3, CEP41, FGB, TSFM, STT3B, GCA, PPP2R5A, PDE7B, NCOA7, FILIP1, DCAF11, RAB1B, DEPDC1B, TRMT6, AKR1B10, KNTC1, PLCE1, ATP5MJ,
COX8A, PIN1P1, RAD51, ETV1, TARS1, RBM39, SSRP1, ELAC2, CCDC77, SNAP25-AS1, CPEB4, E2F1, PSG8, FOXD4L5, HDDC2, H2AZ1, CTAGE4, ATP5F1B, TIMELESS, PRR11, NUSAP1, SIRT1, CEBPG, PLK1, ATL2,
WDR76, CCT5, MIR1244-1, NQO1, PMF1, ST3GAL5, GTSE1, RRP15, CPLX2, KRT8, KCNH6, MCMBP, CDC20, NAMPT, INSL4, FAM225B, SPTSSA, CAND1, AIFM1, ALAD, HSPD1, RAD54B, CDC27, VAV3, ABCF2,
RTTN, TK1, KIAA1191, NCAPD3, WBP11, ATAD2, SUMO1, SYNPO2, AP1G2, FKBP5, TRUB1, DDX59, SMC1A, MCM6, ARHGAP11A, CBR4, POLQ, PIK3CB, EZH2, WDR12, RPS6, SENP1, ISOC1, ST13, ARL6IP6,
PPM1B, BANF1, ASCC1, TACO1, NCAPH, DYNLRB2, CCNB1IP1, TACC3, PCDH9, ME2, SOCS6, CTPS1, USP54, EPS8L3, RAD51AP1, KLF9, MCM7, ENDOD1, SDCCAG8, NSFL1C, WDR62, FDPS, LURAP1L, DZIP3, MYCBP,
DNAJA3, TOP2A, SHMT1, NAF1, USP14, C1orf105, NBN, CACNA1G-AS1, GOT2, IFRD2, USP16, SLC47A1, TMEM50A, RCCD1, POLE2, NAB1, C5orf47, EFHB, CCDC59, SP8, MIS18BP1, CAPZA1, CPSF3, CPSF7, ITIH2,
FANCI, PLS1, NAA15, CFL1, ID2, EIF5, FANCL, MYBL2, SRR, SPDEF, METAP1, APIP, HSP90AB1, PDHB, CKB, CRCP, CCDC25, TOPBP1, NDUFS4, MCRS1, ACSL1, OSGIN2, F13B, TCERG1, HEXIM1,
C1QTNF2, RAD54L, CNOT2, CDC6, ZCCHC7, TRIM16L, G2E3, PLCL1, TINF2, U2SURP, ID4, BLTP3A, CYLD, MIR497HG, RNF13, ESPL1, C5orf34, BRPF3, GPR20, PARP1, SPAG5, TJP1, KAT7, RNF19A, QRSL1,
ATP2B1, FANCM, BMP5, UBE3A, MBL1P, ZNF180, UBR7, SUPT16H, SHD, DBF4B, PTBP1, MAB21L4, MLLT3, MYEF2, ELOVL2, AURKA, SUZ12, CHML, IWS1, CYP24A1, CHAC2, NUP160, SRSF3, NCKAP1, COX8C,
G3BP1, TLK1, GALNTL6, CDC42BPA, UBE2C, TUBA4A, RHPN2, SPIN1, CASC3, NSMCE4A, ITGAV, GJA1, TROAP, MED13L, POLR1E, WFDC1, PHF20L1, CCNB1, KRAS, TMED5, DRD4, VMA12, SMC3, SNRNP25, NNMT,
CHURC1, DPYSL3, FRMD3, CDK17, DET1, B4GALT4, MATN1, DIAPH3, CPS1, KIF20A, HJURP, MRPL32, GINS1, EIF2AK1, CCDC74B, BZW2, CCNB2, SKA1, AKAP10, CKAP2L, EARS2, TBC1D5, SPDL1, SORD, RAD23B,
RFPL4A, HNRNPLL, STOX1, LARP4, STK38L, HIF1A, BUB3, TMEM209, ADNP, MICU2, SRSF2, EXO1, CENPN, MTHFD1, CXCL5, NPY4R, VCAN, ZC3H14, CLN6, TATDN3, CTSV, YWHAQ, RAE1, CMSS1, SCNN1A,
CNTRL, RBL1, TSC22D1, CCDC138, RRM1, KRT18, PMF1-BGLAP, AP1AR, POLD3, TAF4B, DKK2, PPP3CB, HMGB2, SNORD117, C4orf46, PSIP1, PLK4, ORC6, GEMIN5, NUP88, FGFR2, ZRANB2-DT, CENPF, POLA1, FBXO25,
TUBB, DKK1, RPRD2, NECAP1, R3HDM1, ALDH2, FANCD2, PBK, GART, ORC1, NMT1, AKR1C3, ELF1, HNRNPA2B1, BAZ2B, DNMT1, WEE1, CDC50A, H2AC19, SAE1, CCT4, FBXO7, CCNG1, PASK, H2AJ,
NCAPG2, CDC37L1, RAD1, RFC4, ASXL1, TFCP2, OPA1, EIF4G3, FADS2, ECT2, FANCE, PGD, VCL, BTD, IL17RB, SLC35A5, ALG9, STIL, RCL1, CXCL3, CCND3, VPS52, PACRGL, PITPNB, NLN,
SLC12A2, MRPS10, SCAMP3, GINS4, XRN2, SNORD125, SNORD116-6, KPNA2, GALNT6, GINS2, ANKRD40, PPAT, KIF2C, AGR2, KIF4A, ODC1, RSRC2, DEK, PRIM1, PRKCQ, RAD21, LIG1, CENPE, ABHD10, NUP85,
PPA2, AZGP1, WDR41, ESYT1, TBC1D15, TFAM, SERINC3, TDG, ZNF467, APMAP, GPATCH4, NAA50, PAPPA, HIRIP3, UBE2K, HR, GPATCH8, USP25, GTF3C2, ASPM, NUP35, DCP1A, NDC1, KIF12, CSE1L,
EPC2, CCDC68, HUWE1, PFAS, GEMIN4, NCAPD2, AARS1, ALDH3A1, MID1, SRP19, DHCR24, NLRP3, CENPA, ENOX2, CDK5RAP2, LMO4, ZDHHC15, HMMR, MBP, TTF2, MED20, UTP20, DARS2, FAM120A, DTL,
MIR3192, MDH1, DDX21, PSMC3, CENPO, MUC13, TMEM190, C19orf48P, ATAD5, RFX3, TTC31, MTARC1, MORC4, UBE2E3, TMEM106B, CCND1, HEATR1, PRDM10, PAPPA-AS1, ASB3, TMPO, YEATS4, GLA, NARS1, MCM4,
BRCA1, KIDINS220, TACC2, BICC1, SLC30A5, HNRNPH3, NUP107, PCNA, UBQLN4, THSD7A, LIG3, TPX2, AMIGO2, LTV1, POLE, TCP1, GLIS3, RCHY1, RRM2, OARD1, PRMT5, MMP24, MEPCE, KICS2, ATP1B3,
CERS6-AS1, HELLS, ATF6, CIB4, PLA2G4A, PARD3, PRKAR1A, CAMK2D, PARPBP, MCM8, SMC4, DBI, ANXA1, CENPI, FAM180B, FADS1
